# AA-87-EI21_1uM

Organism: Homo sapiens
Source: Harmonizome dataset NIBR DRUG-seq U2OS MoA Box Gene Expression Profiles
Set type: drug perturbation
Association: gene-drug perturbation associations by differential expression of gene following drug perturbation
Measurement: gene expression by RNA-seq

Dose=1uM, Levetiracetam, Synaptic vesicle glycoprotein 2A modulator targeting CACNA1B, SV2A (Novartis, 5284583)

Increased expression (20):
MYL6 RPLP1 TNNT1 RPS11 LGALS3BP TCHH MYL2 RPS28 RHOG PRAF2 SNU13 FAM50A GPX1 M6PR VAMP2 RPLP0 PTRHD1 MTHFD1 MRPS21 RPL18

Decreased expression (106):
- SMIM7 (small integral membrane protein 7)
- WDR45B (WD repeat domain 45B)
- LRR1 (leucine rich repeat protein 1)
- OXCT1 (3-oxoacid CoA-transferase 1)
- COG5 (component of oligomeric golgi complex 5)
- ZKSCAN2 (zinc finger with KRAB and SCAN domains 2)
- CALD1 (caldesmon 1)
- TTYH3 (tweety family member 3)
- EIF2B2 (eukaryotic translation initiation factor 2B subunit beta)
- TNFRSF10B (TNF receptor superfamily member 10b)
- SLC19A1 (solute carrier family 19 member 1)
- MED9 (mediator complex subunit 9)
- RAN (RAN, member RAS oncogene family)
- FOXJ2 (forkhead box J2)
- SUCLG1 (succinate-CoA ligase GDP/ADP-forming subunit alpha)
- JPT1 (Jupiter microtubule associated homolog 1)
- RFK (riboflavin kinase)
- PPCDC (phosphopantothenoylcysteine decarboxylase)
- FIP1L1 (factor interacting with PAPOLA and CPSF1)
- DUT (deoxyuridine triphosphatase)
- CLASRP (CLK4 associating serine/arginine rich protein)
- AMZ2 (archaelysin family metallopeptidase 2)
- TCAIM (T cell activation inhibitor, mitochondrial)
- DELE1 (DAP3 binding cell death enhancer 1)
- THOC7 (THO complex subunit 7)
- XAGE1A (X antigen family member 1A)
- MDP1 (magnesium dependent phosphatase 1)
- ATP6AP2 (ATPase H+ transporting accessory protein 2)
- CSAG3 (CSAG family member 3)
- GINS4 (GINS complex subunit 4)
- SLC30A9 (solute carrier family 30 member 9)
- RAB5IF (RAB5 interacting factor)
- ZNHIT6 (zinc finger HIT-type containing 6)
- ARL6IP1 (ARL6 interacting reticulophagy regulator 1)
- GPC6 (glypican 6)
- ARLN (allregulin)
- DHRS2 (dehydrogenase/reductase 2)
- RPL37 (ribosomal protein L37)
- GTF3A (general transcription factor IIIA)
- METTL3 (methyltransferase 3, N6-adenosine-methyltransferase complex catalytic subunit)
- DCAF16 (DDB1 and CUL4 associated factor 16)
- SLC2A3 (solute carrier family 2 member 3)
- RAB29 (RAB29, member RAS oncogene family)
- DESI2 (desumoylating isopeptidase 2)
- NOAZFP (nucleolar atypical zinc finger)
- TMEM219 (transmembrane protein 219)
- MAP1LC3B (microtubule associated protein 1 light chain 3 beta)
- RPS4X (ribosomal protein S4 X-linked)
- TOMM20 (translocase of outer mitochondrial membrane 20)
- RNF38 (ring finger protein 38)
- PSMD14 (proteasome 26S subunit, non-ATPase 14)
- GNAS (GNAS complex locus)
- HINT1 (histidine triad nucleotide binding protein 1)
- SLC39A10 (solute carrier family 39 member 10)
- RPS12 (ribosomal protein S12)
- CYB5B (cytochrome b5 type B)
- RMDN3 (regulator of microtubule dynamics 3)
- BFAR (bifunctional apoptosis regulator)
- GJD3 (gap junction protein delta 3)
- TPT1 (tumor protein, translationally-controlled 1)
- STK16 (serine/threonine kinase 16)
- SERPINA1 (serpin family A member 1)
- TOP2B (DNA topoisomerase II beta)
- SUN3 (Sad1 and UNC84 domain containing 3)
- GART (phosphoribosylglycinamide formyltransferase, phosphoribosylglycinamide synthetase, phosphoribosylaminoimidazole synthetase)
- ORC5 (origin recognition complex subunit 5)
- TP53RK (TP53 regulating kinase)
- METAP2 (methionyl aminopeptidase 2)
- CMTM3 (CKLF like MARVEL transmembrane domain containing 3)
- KLHL42 (kelch like family member 42)
- MYL12B (myosin light chain 12B)
- ZMYM3 (zinc finger MYM-type containing 3)
- SRGAP2 (SLIT-ROBO Rho GTPase activating protein 2)
- ALG8 (ALG8 alpha-1,3-glucosyltransferase)
- TXNDC17 (thioredoxin domain containing 17)
- ANXA5 (annexin A5)
- SNRPE (small nuclear ribonucleoprotein polypeptide E)
- EIF3F (eukaryotic translation initiation factor 3 subunit F)
- SH3KBP1 (SH3 domain containing kinase binding protein 1)
- PDGFRB (platelet derived growth factor receptor beta)
- SEPTIN2 (septin 2)
- LIX1L (limb and CNS expressed 1 like)
- APOBEC3B (apolipoprotein B mRNA editing enzyme catalytic subunit 3B)
- USP14 (ubiquitin specific peptidase 14)
- HMGN3 (high mobility group nucleosomal binding domain 3)
- ACTR3 (actin related protein 3)
- GPSM3 (G protein signaling modulator 3)
- RILPL2 (Rab interacting lysosomal protein like 2)
- DOCK7 (dedicator of cytokinesis 7)
- DCTN5 (dynactin subunit 5)
- ARHGEF26 (Rho guanine nucleotide exchange factor 26)
- OSBPL9 (oxysterol binding protein like 9)
- SH3BP5 (SH3 domain binding protein 5)
- PBRM1 (polybromo 1)
- ASAP1 (ArfGAP with SH3 domain, ankyrin repeat and PH domain 1)
- EEF1A1 (eukaryotic translation elongation factor 1 alpha 1)
- CHCHD1 (coiled-coil-helix-coiled-coil-helix domain containing 1)
- LGALSL (galectin like)
- TGFBR2 (transforming growth factor beta receptor 2)
- NHSL2 (NHS like 2)
- RAP1A (RAP1A, member of RAS oncogene family)
- RMND5A (required for meiotic nuclear division 5 homolog A)
- ATP5PD (ATP synthase peripheral stalk subunit d)
- CEP55 (centrosomal protein 55)
- STYX (serine/threonine/tyrosine interacting protein)
- LRRC58 (leucine rich repeat containing 58)

Link: https://pubchem.ncbi.nlm.nih.gov/compound/5284583
